Gene list: MRGPRX1 knockdown 96h A375
Species: Homo sapiens
Database: Enrichr library L1000 Kinase and GPCR Perturbations
Set type: genes differentially expressed after knockdown, knockout, mutation or overexpression of the named gene
Resource: https://clue.io/

Up-regulated or higher (300):
AAGAB, ABHD8, ACBD3, ACTR5, ADAM18, ADAM7, ADCY9, ADGRE2, APBB3, APEX1, ARHGDIA, ARHGEF15, ASTN1, ATF7IP, ATP4A, BAG1, BET1, BICD2, BRF1, C22orf31, CAMK1D, CAPRIN1, CARD10, CBLIF, CCDC106,
CCNJL, CCT8L2, CD180, CD244, CDADC1, CDCA4, CDH4, CEP63, CEP68, CHRNA1, CLDN10, CLIC1, CLTCL1, CNNM2, COA3, CRISPLD2, CRY2, CTAGE1, CUEDC1, CUL7, CYP2F1, CYTH4, DCAF15, DCAF4, DCXR,
DDX42, DDX43, DDX52, DEFB126, DHODH, DHRS12, DISC1, DNAJC4, DOC2A, DROSHA, DYNC2I1, E2F3, EBLN2, EEF1AKMT2, EHF, EIF3A, ENGASE, ENTPD7, ENTREP3, EPS15L1, ERLIN2, ETAA1, ETV3, EXOG, FAM120C,
FAM204A, FASTKD2, FBXL15, FDXR, FKBP1A, FN3K, FNDC8, FOXI1, FYCO1, GDF11, GDI2, GIPR, GIT2, GMIP, GNA11, GON4L, GOSR1, GPATCH1, GPHN, GPR153, GPR50, GPX5, GRIA1, GRIA4, GTF3C2,
GTF3C5, GUCA1A, H1-1, HDC, HHIPL2, HLCS, HOXA7, HPS6, HSPA4L, HUWE1, HYDIN, ICA1, IDH3B, IFNA14, IFT56, IL9R, IPPK, IQCB1, IQCK, IVD, JHY, JMJD6, KBTBD11, KCNJ14, KCNQ3,
KDM5C, KEAP1, KIF25, KIF25-AS1, KLHL7, KLHL9, KRT33A, KRT84, LATS1, LCOR, LHCGR, LHFPL2, LILRA2, LIMK2, LOC100130331, LOC100131825, LRP1B, LRRC8B, LTB4R, LZTS3, MAFG, MAGI2, MAK, MAP1A, MAPK1,
MBNL3, MCL1, MED25, MED28, METTL8, MFAP5, MKLN1, MKRN3, MLST8, MNAT1, MOK, MR1, MRM3, MST1L, MTG1, MUC7, MYC, MYL4, MYLK3, MYO1B, MYO9B, NADSYN1, NBEAL2, NBR2, NDUFS7,
NEU2, NF2, NFE2, NFKBIE, NFYA, NOC2L, NOP16, NSFL1C, NSUN7, NUP188, OGG1, OPN1SW, OR1F2P, OR2H2, OR7E24, OTUB2, OVOL1, OXLD1, PA2G4, PACC1, PDHX, PGAP2, PGLYRP4, PGPEP1, PGS1,
PHKG2, PIDD1, PLA2G10, PLA2G6, PPARG, PPIP5K1, PPP1R7, PREB, PREX2, PSTPIP1, RAD52, RALGPS1, RAP1GAP, RAPSN, RASAL2, RCVRN, RFC1, RGS12, RHOH, RHOQ, RPA4, RPL37, RPL3L, RRAGC, RREB1,
RRH, RRP7A, RUBCN, RUVBL2, RXFP3, S100A13, SCAP, SCMH1, SERPINA1, SHH, SIGLEC5, SIGLEC8, SIN3B, SLC20A2, SLC9A2, SOHLH2, SOX10, SPEF1, SPRY4, STAM, STX7, STYXL1, SYN2, TAF12, TAF7L,
TAS2R16, TBCD, TBKBP1, TBL3, TCEAL4, TCF7L2, TCTN3, THAP1, TLE1, TMCO6, TNFRSF8, TNNI3K, TOPORS, TRAF6, TRPC7, TSPYL2, TTLL4, TTLL5, TTTY15, TUT7, UBXN6, ULK4, UPF3A, URB2, USO1,
VAV2, VDAC1, VPS13D, VPS50, VTI1B, WARS2, WDCP, WDR12, WDTC1, WFDC8, WRAP53, WRAP73, ZC2HC1C, ZC3H14, ZCCHC4, ZKSCAN5, ZNF202, ZNF217, ZNF493, ZNF668, ZNF692, ZNF696, ZNF79, ZNF839, ZSWIM1

Down-regulated or lower (300):
AAAS, ABCA2, ABCB6, ABCC1, ACAT2, ACRV1, ACSL4, ADCYAP1R1, ADGRG6, ADNP2, AHCYL1, AHR, AKAP6, AKIRIN2-AS1, AKT3, ALDH1A1, ANK1, ANK2, APBA1, APOBEC1, APPBP2, ARHGEF17, ARHGEF38, ARID4B, ARL8B,
ASIP, ASPM, BCAN, BCL2, BMP8B, BTD, C1QB, C8ORF60, CACFD1, CALCB, CBLN1, CCDC85B, CCNB1, CCR9, CDC42EP4, CDC5L, CDS1, CEBPB, CEMIP, CENPB, CEPT1, CFAP70, CHD7, CHMP1A, CHRNE,
CHRNG, CLDN1, CLOCK, CMPK1, COL14A1, CRYGC, CTDSPL, CTSL, CUL3, CUL5, CUZD1, CYCS, CYLC1, CYP1A2, CYP3A4, DAZAP2, DET1, DGCR5, DIS3, DLK1, DNAJA3, DNAJB12, DNM1, DNM2, DPH2,
DPH5, DSTYK, DUT, E2F1, EDEM3, EDIL3, EEF1A1, ELOVL1, EPB41L5, ESRP2, EXOC5, F7, FAM149B1, FAM153A, FAM168A, FAM186A, FFAR2, FLT3LG, FOLR2, FOXE1, FOXN3-AS2, FRS2, FZD10, FZR1, GABARAPL3,
GATAD1, GIPC1, GJA5, GNG3, GOLGA2P5, GPR176, GPR3, GRIN2C, GRK6, GSTM2, GTF2H5, HACD3, HDAC7, HLA-E, HMGB1, HNF1B, HTR7P1, IGHD, IGLL1, IKZF4, ILRUN, IPO7, IPO9, IQSEC3, ITGB5,
JAK2, KCNA10, KCNA4, KCNC1, KCNC2, KCNH2, KCNIP2, KCNJ10, KCNJ5, KCNJ9, KDM8, KEL, KIAA1654, KIF17, KIF22, KIR3DL1, KIT, KLF17P1, KLRD1, KLRK1, KMT2D, KPTN, KRT37, KSR1, LEF1,
LFNG, LHX3, LINC03124, LIPA, LMX1B, LOC100129648, LOC157627, LRP10, LTBP4, LYN, MAP6D1, MBTPS2, MDM2, MDM4, MGAT4C, MGST2, MLPH, MOB1A, MOXD1, MPL, MPP2, MRC2, MRPL49, MRPS2, MTNR1B,
MTUS1, MYH14, MYOD1, NCAPD3, NDUFAF5, NEIL3, NF1, NHLH1, NKX6-1, NOX5, NR2C1, OR12D2, OR7E47P, ORC4, OSBPL10, P2RX5, PADI3, PAK4, PARPBP, PAX1, PAX7, PDE1B, PDE4D, PGRMC1, PHB2,
PIGC, PIK3CA, PITPNA, PKD1P1, PKN2, PLSCR2, PNLIP, POLR2K, POM121, PPIA, PPP1R17, PPP4R4, PPP5C, PRKCA, PRKY, PRNP, PRR14L, PTMA, PTPN14, PUF60, QPCTL, RAD21, RAP2B, RBP3, RCE1,
RDH8, RECK, REEP5, RFPL2, RIMBP2, RIMS3, ROM1, RORA, RPL23AP53, RPL41, RPL7A, RPS18, RPS2, RRBP1, RUNX2, SBNO2, SCGB2A2, SCN1B, SCUBE3, SDF4, SDK2, SEZ6L, SH3TC2, SLC13A4, SLC26A1,
SLC39A9, SMG7, SNRNP35, SNRPD3, SOX2, SPTBN4, SREBF2, SRPRA, SSH3, SSTR1, STX11, SUGP1, SUZ12, TAP2, TBC1D5, TBX4, TBX5, TCF21, TF, THRA, TIMCC, TIMM10B, TM9SF3, TMCO1, TMED9,
TMEM106C, TMEM50A, TOM1, TOP3A, TPSAB1, TPSD1, TSPO2, TSR2, TUBA1A, TUBD1, TVP23B, UBE3A, UTP3, UTY, VAMP4, VCPIP1, VIPR1, WSCD2, ZKSCAN8, ZNF24, ZNF480, ZNF484, ZNF510, ZNF556, ZZEF1
